Organism: Homo sapiens
Source: Harmonizome dataset Tahoe Therapeutics Tahoe 100M Perturbation Atlas
Set type: drug perturbation
Association: gene-drug perturbation associations by differential expression of gene following drug perturbation
Measurement: gene expression by RNA-seq

Increased expression (100):
FTH1, LMO7, EXT1, TNFRSF21, ERRFI1, SMAD3, NEDD4L, ABTB2, PELI1, ZSWIM6, TIPARP, HIVEP2, TJP1, SERPINA1, FOSB, PDLIM5, KLF5, NTN4, PTPRK, LOC102724023, NCEH1, TLE4, NFE2L2, ADARB1, PPP1R15A,
EXPH5, IGF2BP2, DPP4, ADGRF1, ATXN1, AREG, MARCHF3, VCL, EEF2, AXIN2, LURAP1L, SPTBN1, ARHGAP42, B2M, RPS12, EEPD1, RPS3, PLK2, DUSP16, MYOF, KLF6, CYP1B1, PGCKA1, MACC1, CCNYL1,
TMC5, SIK3, SPATS2L, MYH14, FAT1, MYO5B, RND3, NEBL, RPS2, AFF1, SHROOM3, GLCCI1, PDZD8, INTS6, WEE1, ERN1, FHL2, RPS8, EREG, ETV6, SORL1, MYZAP, PDE4D, HSP90AA1, PRKN,
SRRM2, LCN2, DST, SAMD4A, RPS17, PRR5L, RFX2, FAM107B, PCBP2, SGMS2, RPL23, BIRC3, ARHGAP29, PITPNC1, ATF3, SYNE2, RASEF, ATP2B1, CAMK1D, PARD3B, RPL3, RACK1, MYADM, WWOX, RPL9

Decreased expression (100):
- ANXA2 (annexin A2)
- NDRG1 (N-myc downstream regulated 1)
- ACTN4 (actinin alpha 4)
- CD55 (CD55 molecule (Cromer blood group))
- SCD (stearoyl-CoA desaturase)
- GAPDH (glyceraldehyde-3-phosphate dehydrogenase)
- ITPKC (inositol-trisphosphate 3-kinase C)
- SLC45A4 (solute carrier family 45 member 4)
- NECTIN2 (nectin cell adhesion molecule 2)
- WASF2 (WASP family member 2)
- PABPC1 (poly(A) binding protein cytoplasmic 1)
- LYZ (lysozyme)
- PTMA (prothymosin alpha)
- PTK2 (protein tyrosine kinase 2)
- ACACA (acetyl-CoA carboxylase alpha)
- PLAUR (plasminogen activator, urokinase receptor)
- NF1 (neurofibromin 1)
- TXNRD1 (thioredoxin reductase 1)
- GARS1 (glycyl-tRNA synthetase 1)
- RAD21 (RAD21 cohesin complex component)
- ST3GAL1 (ST3 beta-galactoside alpha-2,3-sialyltransferase 1)
- B4GALT5 (beta-1,4-galactosyltransferase 5)
- LRRFIP1 (LRR binding FLII interacting protein 1)
- PTPN12 (protein tyrosine phosphatase non-receptor type 12)
- TNFRSF10B (TNF receptor superfamily member 10b)
- BIRC6 (baculoviral IAP repeat containing 6)
- GFPT1 (glutamine--fructose-6-phosphate transaminase 1)
- PDIA3 (protein disulfide isomerase family A member 3)
- NIBAN2 (niban apoptosis regulator 2)
- SAMD12 (sterile alpha motif domain containing 12)
- STK24 (serine/threonine kinase 24)
- PATJ (PATJ crumbs cell polarity complex component)
- PAN3 (poly(A) specific ribonuclease subunit PAN3)
- S100A6 (S100 calcium binding protein A6)
- KRT8 (keratin 8)
- CYP3A5 (cytochrome P450 family 3 subfamily A member 5)
- DIAPH2 (diaphanous related formin 2)
- KMT2C (lysine methyltransferase 2C)
- ITGA6 (integrin subunit alpha 6)
- TPT1 (tumor protein, translationally-controlled 1)
- SEMA4B (semaphorin 4B)
- LDHA (lactate dehydrogenase A)
- HNRNPA2B1 (heterogeneous nuclear ribonucleoprotein A2/B1)
- ZMYM2 (zinc finger MYM-type containing 2)
- AGAP1 (ArfGAP with GTPase domain, ankyrin repeat and PH domain 1)
- KLF3 (KLF transcription factor 3)
- HSPA5 (heat shock protein family A (Hsp70) member 5)
- PARP4 (poly(ADP-ribose) polymerase family member 4)
- TMSB10 (thymosin beta 10)
- LAMA4 (laminin subunit alpha 4)
- DGKH (diacylglycerol kinase eta)
- EZR (ezrin)
- GMDS (GDP-mannose 4,6-dehydratase)
- TM9SF3 (transmembrane 9 superfamily member 3)
- EGR1 (early growth response 1)
- ZMYND8 (zinc finger MYND-type containing 8)
- SQSTM1 (sequestosome 1)
- RTN4 (reticulon 4)
- RAB1A (RAB1A, member RAS oncogene family)
- TAS2R14 (taste 2 receptor member 14)
- NAMPT (nicotinamide phosphoribosyltransferase)
- ZFAND3 (zinc finger AN1-type containing 3)
- AGR2 (anterior gradient 2, protein disulphide isomerase family member)
- ACSL3 (acyl-CoA synthetase long chain family member 3)
- NPC1 (NPC intracellular cholesterol transporter 1)
- YWHAZ (tyrosine 3-monooxygenase/tryptophan 5-monooxygenase activation protein zeta)
- THOC2 (THO complex subunit 2)
- HDLBP (high density lipoprotein binding protein)
- COG5 (component of oligomeric golgi complex 5)
- SDC4 (syndecan 4)
- PICALM (phosphatidylinositol binding clathrin assembly protein)
- HSP90B1 (heat shock protein 90 beta family member 1)
- SBF2 (SET binding factor 2)
- ABCC3 (ATP binding cassette subfamily C member 3)
- USP34 (ubiquitin specific peptidase 34)
- ZNF292 (zinc finger protein 292)
- PIK3C2A (phosphatidylinositol-4-phosphate 3-kinase catalytic subunit type 2 alpha)
- KLF10 (KLF transcription factor 10)
- RALY (RALY heterogeneous nuclear ribonucleoprotein)
- IARS1 (isoleucyl-tRNA synthetase 1)
- ANKRD10 (ankyrin repeat domain 10)
- ST14 (ST14 transmembrane serine protease matriptase)
- PGK1 (phosphoglycerate kinase 1)
- BAIAP2L1 (BAR/IMD domain containing adaptor protein 2 like 1)
- LGALS4 (galectin 4)
- HMGCS1 (3-hydroxy-3-methylglutaryl-CoA synthase 1)
- CLTC (clathrin heavy chain)
- RAB7A (RAB7A, member RAS oncogene family)
- RBM39 (RNA binding motif protein 39)
- WWC1 (WW and C2 domain containing 1)
- GCC2 (GRIP and coiled-coil domain containing 2)
- ACTG1 (actin gamma 1)
- BBX (BBX high mobility group box domain containing)
- AHNAK (AHNAK nucleoprotein)
- RRBP1 (ribosome binding protein 1)
- JUP (junction plakoglobin)
- TRPS1 (transcriptional repressor GATA binding 1)
- SEC31A (SEC31 homolog A, COPII component)
- FOS (Fos proto-oncogene, AP-1 transcription factor subunit)
- DNM2 (dynamin 2)

Gene set: RMC-6236_HT-29
RMC-6236 perturbation in HT-29 cell line (Tahoe Therapeutics)
